CPC015 MCF7 6H-tacrolimus-10.0
Homo sapiens, Enrichr library LINCS L1000 Chem Pert

Set type: genes differentially expressed after treatment with a drug or compound
Resource: https://clue.io/

Up-regulated or higher (14):
ZNF821, NOTCH1, NAXD, CBFA2T2, NRF1, ALDH7A1, CTBP2, RPA2, ZNF862, PTGES, DYNC1LI2, CTSL, ZNF83, NUDT21

Down-regulated or lower (5):
- AKR1C1 (aldo-keto reductase family 1 member C1)
- DAXX (death domain associated protein)
- GAP43 (growth associated protein 43)
- RRP1B (ribosomal RNA processing 1B)
- TAF7L (TATA-box binding protein associated factor 7 like)
